Organism: Homo sapiens
Source: CM4AI KOLF21J CRISPRi Gene Perturbation Atlas, Harmonizome

Up-regulated genes (296):
TAPBPL, MPZL2, GPR52, CCDC22, VN1R1, GOLGA6A, PSKH1, PLPP4, C1orf53, GARIN1B, SREBF2, TMIGD2, ITLN2, SLC46A3, DACH1, BBS9, BCO1, KRT222, PERP, ZDHHC11B, PKNOX1, DHRS12, CCDC170, MYBPC1, PPP2R5B,
TNFRSF19, IMPG1, GAD2, VAV1, ZNF311, PGA3, BAIAP3, FRRS1L, WNT5A, CHRNB4, CXCR4, GSK3B, PDGFRB, CHL1, SUPT20HL1, C2orf80, CAGE1, PLN, HIGD1B, ADORA3, LCN10, PSORS1C1, PMM1, CRYBB3, RNASE1,
PUSL1, HTR1E, EVI2A, SUMF1, GH2, NLRP10, AGBL4, HLA-DRB1, OLFML1, LDB3, CHTF8, RGL1, TMCO6, PRH2, HCFC2, SLC15A5, ZNF599, AK9, ACD, CCDC183, CFAP221, CIROP, MUC22, PRMT7, IP6K3,
PDZD9, AKR1C2, PAK2, OIT3, ASB8, REM2, LMOD1, FOXP2, GRK1, KLHL34, PKLR, OR4D1, PPA2, MICALL2, GOLGA6L4, DPP6, FSTL5, GEMIN7, TSSK6, GDPD4, GPAT3, MSH2, CHRNA6, VMAC, KLK4,
FAM151A, NFAM1, TYMP, PRSS51, F10, CD86, AQP1, MATN4, CCL27, PPM1M, ACSL5, NPIPA9, BNIPL, BIN2, CLDN23, PCDHGB4, CHRM2, SHOX2, B3GALNT2, TPD52, GPR75, CCDC13, AOC3, FAM149B1, MAB21L2,
SLC26A4, CES4A, TXLNB, ZBTB12, ASAH2, CTRL, ETF1, ERVV-2, FNDC8, DLG2, HPD, SCN7A, ARHGAP40, GBA3, SPATA16, ZC3H11A, ZEB2, RPL3L, GLYATL1B, MRO, TTLL3, GARIN6, ZNF597, SCN11A, ACTG2,
TTC39A, NLRP9, RASSF9, NXPH3, TEX29, SVEP1, ZNF518B, BRICD5, CHRD, SIX1, IL22RA1, SLC47A2, DNAI7, PSD4, SPDYE16, F5, EFEMP2, PEAK3, GBP6, NCBP2L, FAM86B2, DNAJC12, C5AR1, LSMEM2, PPM1D,
GPR157, TRIB1, HES1, ZNF703, MYZAP, FNDC5, PLD5, KANK4, KLHL10, KLF4, CRACR2B, THAP5, CMTM2, PARP10, REC114, CDKN2C, AURKC, ZNF277, CDKN2A, OR2J1, UBA7, MRPL24, ITPRID1, SHISA6, C1orf232,
THEMIS, BDKRB2, HSPBAP1, GJB5, SULT1C2, NFATC3, MUC7, SRPX, RAB43, C1QTNF1, MAST2, TSACC, ERFL, SHISAL1, SCUBE3, CD5, PLCZ1, PDGFRL, ANGPT4, GLRA1, UBXN4, PIGO, OR2A42, TMEM221, LRRC8E,
TBC1D10C, OLAH, INAFM1, LRRN1, H2BC1, CCDC18, SPDYE6, SPTBN5, SCARF1, FBXO4, SLC37A2, MYO16, UPK3B, CREG2, GBX1, ALOX12, ITLN1, PCDHA7, GABRR2, HRH3, NPM2, GRM6, METTL24, TLR5, PWWP3A,
ARL5C, CCDC88B, OR13A1, MGP, TRAT1, SLC22A9, NHLRC4, SLC35B3, VMO1, NALCN, TSHZ3, BOLA2B, EPS8L3, GFI1B, IL4I1, NCMAP, KYNU, EVPL, SLC16A11, NLGN1, PLK3, NDUFA2, SYTL3, CDH15, INTU,
RAI2, ETNPPL, FLRT1, HHATL, GFY, HPCA, ANGPTL7, LGALS14, PON1, RNF227, HTR3E, DNAJC28, SPEF2, C2CD2L, COX6A2, CFAP54, SERPINE3, OTULINL, SLC45A2, ZFP28, SLC22A14

Silenced gene: RPL28
